BRD-K42489623_-666_VCAP_6.0_h_10.0_um
Homo sapiens, Harmonizome dataset LINCS L1000 CMAP Signatures of Differentially Expressed Genes for Small Molecules

Set type: small molecule perturbation
Association: gene-small molecule associations by differential expression of gene following small molecule perturbation
Measurement: gene expression by L1000 assay

Increased expression (25):
- 1060P11.3
- AKR1C1 (aldo-keto reductase family 1 member C1)
- AKR1C2 (aldo-keto reductase family 1 member C2)
- AKR1C3 (aldo-keto reductase family 1 member C3)
- BEX3 (brain expressed X-linked 3)
- CLU (clusterin)
- CYP1B1 (cytochrome P450 family 1 subfamily B member 1)
- DNAJB1 (DnaJ heat shock protein family (Hsp40) member B1)
- GATA3 (GATA binding protein 3)
- GCLM (glutamate-cysteine ligase modifier subunit)
- HMOX1 (heme oxygenase 1)
- HSPA6 (heat shock protein family A (Hsp70) member 6)
- ID1 (inhibitor of DNA binding 1)
- IGFBP2 (insulin like growth factor binding protein 2)
- MAFB (MAF bZIP transcription factor B)
- ME1 (malic enzyme 1)
- MINDY1 (MINDY lysine 48 deubiquitinase 1)
- NEAT1 (nuclear paraspeckle assembly transcript 1)
- NQO1 (NAD(P)H quinone dehydrogenase 1)
- PGD (phosphogluconate dehydrogenase)
- SCG5 (secretogranin V)
- SERPINA3 (serpin family A member 3)
- STC2 (stanniocalcin 2)
- TXNRD1 (thioredoxin reductase 1)
- XIST (X inactive specific transcript)

Decreased expression (11):
CADM1, CEACAM1, CLEC2B, CPA3, DDX3Y, EIF1AY, INHBB, PECAM1, PEG10, SORBS1, YTHDF1
